Gene list: Ritonavir_NCI-H460
Species: Homo sapiens
Database: Harmonizome dataset Tahoe Therapeutics Tahoe 100M Perturbation Atlas
Description: Ritonavir perturbation in NCI-H460 cell line (Tahoe Therapeutics)
Set type: drug perturbation
Association: gene-drug perturbation associations by differential expression of gene following drug perturbation
Measurement: gene expression by RNA-seq

Increased expression (100):
CD55, TNFAIP3, PDLIM5, IGFBP3, PDE3A, PHLDA1, SMOC1, FTH1, IL6, CHL1, RPS12, ZEB2, BNIP3, LSAMP, MCL1, EGR1, FNDC3A, P3H2, MT2A, CITED2, MAP7, CD109, POTEF, NTN4, FMNL2,
ADARB2, PM20D1, ITGA2, DPP10, RPS2, TENM2, BNIP3L, ESM1, FAM107B, PITPNC1, VMP1, NFKBIA, TXNIP, RAPH1, BMP6, SOX9, MAF, DNER, PCBP2, XYLT1, AUTS2, AXL, ASTN2, PCDH9, NIPA1,
DARS1, ITPRID2, RAB27B, NR4A2, RPS7, RPL3, MYADM, AKAP13, BTG1, WARS1, NR3C1, ZMIZ1, SLK, HIVEP2, RPL39, SRRM2, TMX4, SVIL, FOS, ESYT2, RPS27, EEF1G, PGM2L1, OLFML2A, TENM3,
GLRX, ITGB8, SCARA5, NRXN3, RAP2B, SHC1, NBEAL1, ID2, MT1X, NFAT5, IL6R, HMGA2, RPLP0, MSN, LGALS3, TGFBR1, LAMA5, DDX60, CREB3L2, RHCG, PAG1, DOCK5, TOB1, DUSP4, ZFP36

Decreased expression (100):
- HSPA5 (heat shock protein family A (Hsp70) member 5)
- ASPH (aspartate beta-hydroxylase)
- NAMPT (nicotinamide phosphoribosyltransferase)
- CDH11 (cadherin 11)
- EFNA5 (ephrin A5)
- HSP90B1 (heat shock protein 90 beta family member 1)
- GAPDH (glyceraldehyde-3-phosphate dehydrogenase)
- PDE4D (phosphodiesterase 4D)
- TXNRD1 (thioredoxin reductase 1)
- MDM2 (MDM2 proto-oncogene)
- PTMA (prothymosin alpha)
- SPOCK1 (SPARC (osteonectin), cwcv and kazal like domains proteoglycan 1)
- TPT1 (tumor protein, translationally-controlled 1)
- TRIO (trio Rho guanine nucleotide exchange factor)
- TM4SF1 (transmembrane 4 L six family member 1)
- VIM (vimentin)
- TMSB10 (thymosin beta 10)
- SMYD3 (SET and MYND domain containing 3)
- PDE10A (phosphodiesterase 10A)
- TFPI2 (tissue factor pathway inhibitor 2)
- NRCAM (neuronal cell adhesion molecule)
- NALF1 (NALCN channel auxiliary factor 1)
- CYP1B1 (cytochrome P450 family 1 subfamily B member 1)
- HNRNPA2B1 (heterogeneous nuclear ribonucleoprotein A2/B1)
- OGA (O-GlcNAcase)
- RPS24 (ribosomal protein S24)
- RBM39 (RNA binding motif protein 39)
- GNAS (GNAS complex locus)
- MYOF (myoferlin)
- PCBP3 (poly(rC) binding protein 3)
- ACTG1 (actin gamma 1)
- NAP1L1 (nucleosome assembly protein 1 like 1)
- TNPO1 (transportin 1)
- HNRNPH1 (heterogeneous nuclear ribonucleoprotein H1)
- SCD (stearoyl-CoA desaturase)
- HSPD1 (heat shock protein family D (Hsp60) member 1)
- POLR2A (RNA polymerase II subunit A)
- RTN4 (reticulon 4)
- SLC7A11 (solute carrier family 7 member 11)
- BASP1 (brain abundant membrane attached signal protein 1)
- CANX (calnexin)
- VCL (vinculin)
- HLA-B (major histocompatibility complex, class I, B)
- RPLP1 (ribosomal protein lateral stalk subunit P1)
- NUCKS1 (nuclear casein kinase and cyclin dependent kinase substrate 1)
- ASH1L (ASH1 like histone lysine methyltransferase)
- RPL34 (ribosomal protein L34)
- RPL38 (ribosomal protein L38)
- RPL23 (ribosomal protein L23)
- SPAG9 (sperm associated antigen 9)
- TAF1D (TATA-box binding protein associated factor, RNA polymerase I subunit D)
- HNRNPU (heterogeneous nuclear ribonucleoprotein U)
- LIMCH1 (LIM and calponin homology domains 1)
- DDX5 (DEAD-box helicase 5)
- FUS (FUS DNA/RNA binding protein)
- SRGN (serglycin)
- PRRC2C (proline rich coiled-coil 2C)
- NEK7 (NIMA related kinase 7)
- AP3B1 (adaptor related protein complex 3 subunit beta 1)
- NFE2L2 (NFE2 like bZIP transcription factor 2)
- EIF1 (eukaryotic translation initiation factor 1)
- EIF4A1 (eukaryotic translation initiation factor 4A1)
- EIF3A (eukaryotic translation initiation factor 3 subunit A)
- ANKRD11 (ankyrin repeat domain 11)
- DST (dystonin)
- ZC3HAV1 (zinc finger CCCH-type containing, antiviral 1)
- IGF1R (insulin like growth factor 1 receptor)
- RBMS3 (RNA binding motif single stranded interacting protein 3)
- GBE1 (1,4-alpha-glucan branching enzyme 1)
- RPL35A (ribosomal protein L35a)
- LUC7L3 (LUC7 like 3 pre-mRNA splicing factor)
- NF1 (neurofibromin 1)
- NCOA7 (nuclear receptor coactivator 7)
- HSP90AB1 (heat shock protein 90 alpha family class B member 1)
- S100A10 (S100 calcium binding protein A10)
- BIRC6 (baculoviral IAP repeat containing 6)
- NIPBL (NIPBL cohesin loading factor)
- RRBP1 (ribosome binding protein 1)
- DHX9 (DExH-box helicase 9)
- KDM3A (lysine demethylase 3A)
- PABPC1 (poly(A) binding protein cytoplasmic 1)
- ENAH (ENAH actin regulator)
- MORF4L2 (mortality factor 4 like 2)
- FNDC3B (fibronectin type III domain containing 3B)
- PTGR1 (prostaglandin reductase 1)
- RPS21 (ribosomal protein S21)
- GOLGA4 (golgin A4)
- YWHAE (tyrosine 3-monooxygenase/tryptophan 5-monooxygenase activation protein epsilon)
- RPH3AL (rabphilin 3A like (without C2 domains))
- PBX1 (PBX homeobox 1)
- PUM2 (pumilio RNA binding family member 2)
- GRAMD1B (GRAM domain containing 1B)
- RPS6 (ribosomal protein S6)
- TRA2A (transformer 2 alpha homolog)
- PNISR (PNN interacting serine and arginine rich protein)
- AHNAK (AHNAK nucleoprotein)
- ARF1 (ARF GTPase 1)
- AP2B1 (adaptor related protein complex 2 subunit beta 1)
- PGK1 (phosphoglycerate kinase 1)
- NOP58 (NOP58 ribonucleoprotein)
